Organism: Mus musculus
Source: Enrichr library RNAseq Automatic GEO Signatures Mouse
Set type: genes differentially expressed between conditions of a GEO RNA-seq study

Up-regulated or higher (250):
Abhd2, Acsm5, Actn1, Adar, Aff1, AI607873, Alg6, Apol6, Apol9a, Apol9b, Arid1a, Batf2, BC023105, Bst2, C1ra, C1s1, C2, C3, C4b, Ccl12, Ccl6, Ccl8, Cd274, Cd74, Cdkn1a,
Cfb, Cfp, Ciita, Cmpk2, Cmtr1, Cpap, Csf1, Cxcl10, Cxcl9, Dbnl, Ddx60, Dpp10, Dtx3l, Eif2ak2, Eif4g3, Enc1, Erap1, Esyt1, F830016B08Rik, Fgd2, Flna, Fryl, Furin, Gbp10, Gbp11,
Gbp2, Gbp2b, Gbp3, Gbp4, Gbp5, Gbp6, Gbp7, Gbp8, Gbp9, Gm12185, Gm12187, Gm12250, Gm17132, GM17555, GM21750, GM21833, Gm37102, Gm38356, Gm42669, Gm42718, Gm42785, Gm42927, Gm43302, Gm43498, Gm43540,
Gm44715, Gm45038, Gm4841, Gm5970, Gm8815, Gns, Grina, Grn, Gvin2, Gvin4, H2-Ab1, H2-D1, H2-DMa, H2-DMb1, H2-DMb2, H2-Eb1, H2-K1, H2-K2, H2-M3, H2-Q1, H2-Q10, H2-Q2, H2-Q4, H2-Q5, H2-Q6,
H2-Q7, H2-T10, H2-T22, H2-T23, H2-T24, H2-T27, Hcfc1, Helz2, Herc6, Htt, Icam1, Ido1, Ifi202b, Ifi204, Ifi35, Ifi44, Ifi44l, Ifi47, Ifih1, Ifit1, Ifit2, Ifit3, Ifit3b, Igtp, Iigp1,
Iigp1c, Il18bp, Irf1, Irf2, Irf7, Irf8, Irf9, Irgm1, Irgm2, Isg15, Itgam, Jak3, Kbtbd11, Klf13, Laptm5, Larp1, Lgals3bp, Lipg, Lpp, Ly6a, Ly6e, Man2a1, Mlxip, Mov10, Mpeg1,
Mvp, Mx1, Mx2, Myd88, Myof, Neurl3, Nfkb2, Nlrc5, Nod1, Nup98, Oas1a, Oas2, Oas3, Oasl2, Ogfr, Parm1, Parp10, Parp11, Parp12, Parp14, Parp3, Parp9, Pfkfb3, Phf11d, Plxnb2,
Pml, Prkcd, Prpf8, Prrc2c, Psmb10, Psmb8, Psmb9, Psme1, Psme2, Rfx5, Rigi, Rmdn3, Zfp36, Rnf19b, Rnf213, Rnf31, Rrbp1, Rsad2, Rtp4, Samd9l, Samhd1, Sbno2, Sdc3, Sec16a, Sel1l,
Serpina3g, Shisa5, Shroom3, Siglec1, Slc3a2, Xdh, Sorl1, Sp100, Sp110, Sp140, Stat1, Stat2, Stat3, Stxbp1, Tap1, Tap2, Tapbp, Tapbpl, Tcirg1, Tgtp1, Tgtp2, Thbs1, Tlr3, Tmbim6, Tmem140,
Tnfaip2, Tnfsf10, Tob2, Tor3a, Trafd1, Trim12c, Trim21, Trim25, Trim30a, Trim56, Uba7, Ube2l6, Ubr4, Uggt1, Unc93b1, Usp18, Vcam1, Vmn1r65, Wars1, Wdtc1, Xaf1, Xirp1, Zbp1, Zmynd15, Znfx1

Down-regulated or lower (250):
2310002L09Rik, Aamdc, Aasdhppt, Acot13, Acyp2, Adh5, Adk, AK157302, Aktip, Anapc13, Ap4s1, Apobec2, Apoo, Armc2, Asb14, Asb5, Asnsd1, Aspn, Atp5f1c, Atp5f1e, Atp5mc1, Atp5me, Atp5mf, Atp5mg, Atp5mj,
Atp5mk, Atp5pb, Atp5pd, Atp5pf, Atp5po, Bbip1, Bola3, Cav2, Cavin4, Cd163, Cep20, Cfl2, Chchd3, Churc1, Ciao2a, Cisd1, Cmc2, Coq3, Cox14, Cox17, Cox19, Cox20, Cox5b, Cox6b1, Cox6c,
Cox7a1, Cox7a2, Cox7a2l, Cox7b, Cox7c, Cox8b, Coxfa4, Decr1, Dhrs7c, Dnajc15, Dnajc19, Dnajc28, Dpy30, Drc8, Eci2, Eif4e, Eloc, Emc2, Etfrf1, Fam162a, Fbxl22, Fkbp3, Fmc1, Fundc2, Fuom,
Gm10039, Gm10053, Cycs, Gm10221, Gmnn, Gng11, Gng5, Gpx4, Grpel1, Gstk1, Hacd1, Hibch, Higd1a, Hopx, Hsd17b10, Hsdl2, Ift81, Iftap, Immp1l, Isca1, Itm2a, Kbtbd3, Kdg4, Kiz, Klhl4, Klhl41,
Lrrc2, Lrrc39, Lyrm2, Magix, Mcee, Med21, Mettl23, Mgst3, Micos10, Micos13, Mkks, Mpc1, Mpc2, Mrpl15, Mrpl22, Mrpl30, Mrpl41, Mrpl42, Mrpl50, Mrpl51, Mrps21, Mrps22, Mrps23, Mrps24, Mrps31,
Mrps33, Msl3, Msrb2, mt-Co2, mt-Nd2, mt-Nd3, mt-Nd5, Mterf2, Mtres1, Mxra7, Myl2, Myoz2, Myzap, Ndufa1, Ndufa11, Ndufa12, Ndufa12-ps, Ndufa13, Ndufa2, Ndufa3, Ndufa5, Ndufa6, Ndufa7, Ndufab1, Ndufaf4,
Ndufb10, Ndufb11, Ndufb3, Ndufb4, Ndufb4c, Ndufb5, Ndufb6, Ndufb7, Ndufb8, Ndufb9, Ndufc1, Ndufc2, Ndufs4, Ndufs5, Ndufs6, Ndufs8, Ndufv2, Ndufv3, Nenf, Nme2, Nrep, Osgepl1, Otud6b, Paip2, Paip2b,
Pam16l, Pdcd5, Pdhb, Pfdn1, Pkia, Pla2g5, Plaat1, Polr2k, Prdx3, Prelid3b, Prxl2b, Prxl2c, Pstk, Ptgr2, Pts, Pyurf, Rabggtb, Rangrf, Rdh14, Rflnb, Rmdn1, Romo1, Rpl21, Rpl37a, Rps28,
S100a1, Sar1b, Scgb1c1, Schip1, Sdhaf3, Sdhaf4, Sdhb, Sdhd, Serf2, Sgcg, Sh3bgr, Smim20, Smim26, Smim8, Smpx, Spag7, Sptssa, Ss18l2, Ssbp1, Strit1, Sucla2, Svip, Tefm, Tesc, Tfrc,
Thoc7, Timm21, Timm8a1, Timm8b, Tmem126a, Tmem126b, Tmem242, Tmem256, Tmem60, Tnnc1, Tnnt1, Tomm5, Tomm7, Trmt10c, Uba52, Uchl3, Uqcc2, Uqcr10, Uqcr11, Uqcrb, Uqcrc2, Uqcrh, Uqcrq, Yae1d1

Gene list: Trypanosoma Cruzi Modulation Strains GSE132132 3
Study: GSE132132
